Gene set: Circadian Epigenomic Fuel Hdac3 GSE79696 1
Species: Mus musculus
Database: Enrichr library RNAseq Automatic GEO Signatures Mouse
Study: GSE79696
Set type: genes differentially expressed between conditions of a GEO RNA-seq study

Up-regulated or higher (250):
Aaas, Aars1, Abhd18, Abtb2, Aco2, Aebp1, Afap1l1, Akap11, Akap6, Akirin1, Amotl1, Ampd3, Apol6, Arhgap10, Arl6ip5, Asb11, Asb8, Asnsd1, Asrgl1, Atf4, Atf5, Atl2, Atp1a2, Atp6v0e2, Atp8a2,
Avil, B4galt1, Bmal1, Btbd1, Bzw2, Ca14, Cap2, Cat, Cblb, Ccdc127, Ccdc136, Ccdc141, Ccnt1, Cdkn1a, Cebpg, Cenpq, Cep19, Chac1, Chchd1, Chrne, Ciapin1, Clic4, Clock, Cmss1, Col9a1,
Creg1, Cst3, Cth, Ctsl, Dbt, Ddx20, Ddx56, Dennd1b, Deptor, Derl1, Des, Dgat2, Dglucy, Dnaja2, Dnajb4, Dnajb6, Dnttip2, Dst, Dtna, Dusp18, Dusp29, E2f6, Echs1, Eif2s2, Eif3c,
Eif3j2, Eif4ebp1, Eprs1, Esrrg, Etv5, Fbxo40, Fez2, Fgf2, Fgfbp1, Fnip1, Fxr1, Fyco1, G3bp1, Gars1, Gatb, Gbe1, Gdf11, Ghitm, Gins4, Glul, Gm10108, Gng2, Gnl2, Got1, Grem2,
Grpel1, Gstm1, Gstm2, Hadha, Hat1, Hbegf, Hectd2, Herpud1, Hoxa4, Hpn, Hspa9, Hspb7, Idh2, Ighm, Inpp5a, Itpr1, Ivd, Jmjd1c, Kat2b, Kbtbd4, Kcnc4, Kcnj2, Klhdc1, Lamp1, Lamp2,
Laptm4b, Lgmn, Lmod1, Lnpep, Lrp2bp, Mars1, Mcfd2, Mcm8, Mib1, Mpc1, Mr1, Mreg, Mrps18b, Mthfd2, Mybph, Myom3, Nars1, Ndrg2, Nedd4, Neu2, Nfil3, Nop56, Nqo1, Nudt2, Oat,
Oaz2, Odc1, Pacsin2, Pars2, Pcca, Pcna, Pde4dip, Pdlim5, Pfdn1, Pfkfb4, Phf5a, Phf7, Phtf2, Pak1, Pla2g4e, Pla2g7, Plaat3, Plcl2, Pnrc1, Pnrc2, Pole, Polq, Rpa2, Ppat, Ppfibp2,
Ppm1b, Ppp1r12b, Ppp1r3c, Ppp3ca, Prkag3, Prnp, Prpf19, Prr29, Psma6, Ptpn4, Lars1, Retreg1, Rhbdd1, Ric8b, Rnf141, Rnf181, Rpa1, Samd8, Sesn2, Sgms1, Shmt1, Slc25a34, Slc43a2, Slc7a5, Slf1,
Smim7, Snhg11, Sqstm1, Srpra, Srrm4, Srxn1, Sspn, St3gal2, St3gal6, St6galnac6, Stxbp4, Sub1, Sumo3, Swi5, Syp, Tbc1d4, Tbl1x, Tbl1xr1, Me1, Tfam, Thrsp, Tirap, Tlcd2, Tmbim1, Tmem135,
Tmem177, Tmem70, Tnik, Trib3, Trub2, Ttc7, Ttn, Tuba8, Tubb4b, Twf2, Txn1, Txnrd1, Ube2d-ps, Ube2n, Ubr5, Uggt1, Usp13, Usp18, Usp46, Vdac3, Vwa8, Wdr70, Xirp2, Xpr1, Zfp275

Down-regulated or lower (250):
2510009E07Rik, Abcc9, Acsl4, Actg1, Actr3b, Acvr2a, Adamts5, Adgrl1, Adi1, Afdn, Ahsa2, AI464131, Aimp2, Ak4, Akap17b, Akr1b10, Amd1, Amigo1, Amy1, Angpt1, Anks1, Ap1s2, Arfgef1, Arhgap20, Arhgef11,
Armcx3, Armcx4, Armcx6, Atp2b1, Bche, Bltp2, Bmi1, Ca2, Cacna2d4, Calm3, Casr, Castor2, Cav3, Cc2d2a, Ccdc88c, Cd151, Cd24a, Cd55, Cdc42se2, Cdkn2d, Chrnb1, Cmc2, Coq7, Cpq, Ctdsp2-ps,
Ctxn3, Dkk3, Dmxl2, Dnajc12, Dnase1l1, Dtwd2, Dusp26, Dusp3, Egf, Eif4e3, Ep300, Ephx2, Exoc6, Exoc7, Eya1, Fbp2, Fbxl4, Fbxl5, Fn3k, Galnt17, Gamt, Gbp4, Gbp7, Gid4, Glrx,
Glrx5, Gm28438, Gm38393, Gng12, Golm2, Grb14, Gvin-ps2, H1f2, H4c9, Hacd1, Hdac3, Heca, Hmbs, Hmgb3, Hnmt, Hook1, Hsp90ab1, Hspa4l, Htra1, Ibtk, Ipo13, Iqsec2, Isoc1, Itga4, Itprid2,
Jpt1, Kcng4, Kcnq5, Kctd9, Kdm3b, Kif26b, Klhl21, Kmt5a, Krabd3, L3mbtl3, Lancl1, Lap3, Lepr, Lig3, Lpgat1, Mafb, Map2k6, Map3k7cl, Map7, Mark2, Maz, Mb21d2, Mchr1, Mdga1, Met,
Mfap3l, Mgst1, Mgst3, Mpp3, mt-Nd1, mt-Nd2, mt-Nd4, mt-Nd4l, Musk, Myl1, N4bp2, Naa50, Nap1l1, Nbdy, Ncs1, Nek6, Neto2, Nudt4, Oacyl, Ociad2, Ostm1, P2ry1, Pabpc4, Palmd, Panx1,
Parm1, Pde4a, Pde8a, Pdk1, Peg3, Pfkfb3, Pgap4, Pgm2l1, Phc1, Phyh, Pigp, Pitpna, Pld2, Plekha2, Plekha3, Pnpla7, Pon3, Ppp1r14b, Pter, Qdpr, Rab6a, Rai14, Raver2, Rest, Rhbdl1,
Rhobtb3, Rnf128, Rnf19b, RP24-258B3.4, Rp9, Rsph3b, Rsu1, Rxylt1, S100a1, Satb1, Sccpdh, Schip1, Sema3c, Serpinb6a, Sesn3, Sfrp2, Sh3bgr, Slc12a2, Slc15a5, Slc2a3, Slc37a4, Slc38a4, Slc47a1, Slc4a7, Smim13,
Smox, Sms, Smyd2, Snrpn, Sntb1, Snx12, Sobp, Socs7, Spast, Spryd7, Sqor, Ssx2ip, Stab2, Stac3, Stbd1, Sypl2, Tarbp1, Tcea3, Tdrp, Thap4, Thbs4, Tiam1, Timp2, Tmc7, Tmem132b,
Tmem184c, Tmem63b, Tmem71, Tnfaip3, Tpp1, Tppp, Tspan12, Ube2e3, Ubl3, Ubl4a, Ubqln4, Unc45b, Usp12, Usp25, Usp9x, Vegfb, Vkorc1l1, Vps13a, Vwa5a, Vwa7, Zfp367, Zfp46, Zfp521, Zfp652, Zmym2
